# The Global Proteome Data Of The Insoluble Fraction From The Brains Of Q175 And WT Mice PMID31138642

Organism: Mus musculus
Source: Enrichr library HDSigDB Mouse 2021
Set type: gene signatures collected for Huntington's disease research
Resource: https://www.hdinhd.org/

Genes (1829):
Aak1 Abat Abcf2 Abhd12 Abi1 Abi2 Ablim1 Ablim2 Ablim3 Abr Acaa2 Acaca Acad9 Acadl Acadsb Acadvl Acat1 Acat2 Acly Aco1 Aco2 Acot10 Acot13 Acot7 Acsbg1
Acsf2 Acsl1 Acsl6 Actbl2 Actg2 Actn1 Actn2 Actn4 Actr10 Actr1a Actr1b Actr2 Actr3 Actr3b Acyp1 Adam22 Adam23 Adar Adcy5 Add1 Add2 Add3 Adgrb1 Adgrb2 Adgrb3
Adgrl1 Adgrl3 Adk Afdn Afg3l2 Agap1 Agap2 Agap3 Agk Agrn Ahcy Ahcyl1 Ahcyl2 Ahi1 Ahsa1 Aida Aif1l Aifm1 Aimp1 Aimp2 Ajm1 Ak1 Ak3 Akap12 Akap5
Akr1a1 Alb Alcam Aldh1a7 Aldh1b1 Aldh1l1 Aldh2 Aldh3a2 Aldh3b1 Aldh4a1 Aldh5a1 Aldh6a1 Aldh7a1 Aldoa Aldoc Alg2 Alyreffm7 Ampd2 Amph Ank1 Ank2 Ank3 Anks1b Anln Anp32a
Anpep Anxa5 Anxa6 Ap1b1 Ap1g1 Ap1m1 Ap2a1 Ap2a2 Ap2b1 Ap2m1 Ap2s1 Ap3b2 Ap3d1 Ap3m2 Api5 Apmap Apoa1 Apoe Apoo App Aqp4 Arcn1 Arf4 Arf6 Arfgef3
Arhgap1 Arhgap23 Arhgap26 Arhgap32 Arhgap39 Arhgap44 Arhgdia Arhgef2 Arhgef7 Arhgef9 Arl1 Arl8b Armc10 Arpc1a Arpc2 Arpc3 Arpc4 Arpc5 Arpc5l Arrb1 Arsa Asah1 Aspa Asrgl1 Ass1
Astn1 Atad3a Atat1 Atic Atl1 Atp1a1 Atp1a2 Atp1a3 Atp1b1 Atp1b2 Atp1b3 Atp2a2 Atp2b1 Atp2b2 Atp2b4 Atp5pb Atp6ap1 Atp6ap2 Atp6v0a1 Atp6v0c Atp6v0d1 Atp6v1a Atp6v1b2 Atp6v1c1 Atp6v1d
Atp6v1e1 Atp6v1f Atp6v1g1 Atp6v1g2 Atp6v1h Atp8a1 Atp9a Atrx Atxn10 Auh Bag5 Baiap2 Banf1 Basp1 Baz1b Bcam Bcan Bcap31 Bcas1 Bcas2 Bclaf1 Bcr Bdh1 Begain Bin1
Blmh Blvrb Bpnt1 Brk1 Bsg Bsn Btbd17 C1qa C1qb C1qbp C1qc Cacna1a Cacna1b Cacna1e Cacna2d1 Cacna2d2 Cacna2d3 Cacnb1 Cacnb3 Cacnb4 Cacng2 Cacng3 Cadm2 Cadm3 Cadm4
Cadps Calb1 Calb2 Calm3 Calr Calu Camk2a Camk2b Camk2d Camk2g Camk4 Camkv Camsap3 Cand1 Canx Cap1 Cap2 Capn2 Capn5 Capns1 Caprin1 Capza1 Capza2 Capzb Cask
Caskin1 Cavin1 Cbr1 Cbx3 Cbx5 Ccar2 Ccdc136 Ccdc177 Ccny Cct2 Cct3 Cct4 Cct5 Cct6a Cct7 Cct8 Cd47 Cd81 Cdc37 Cdc42 Cdc42bpa Cdc42bpb Cdc42ep1 Cdc42ep4 Cdc5lrt1
Cdh11 Cdh13 Cdh2 Cdk5 Cdkl5 Cds2 Celf1 Celf2 Cend1 Cenpv Cep170 Cep170b Cfl1 Cfl2 Chchd3 Chchd6 Chmp4b Chmp6 Chp1 Chsy1 Chtop Cirbp Cisd1 Cit Ckap4
Ckap5 Ckb Clasp1 Clasp2 Clip2 Clmn Clpb Clptm1 Cltb Cltc Clu Clvs1 Cndp2 Cnksr2 Cnn3 Cnp Cnrip1 Cntfr Cntn1 Cntn2 Cntn4 Cntnap1 Cntnap2 Coasy Col1a1
Col4a1 Col4a2 Comt Copa Copb1 Copg1 Cops2 Cops3 Cops4 Cops8 Coro1a Coro1b Coro1c Coro2a Coro2b Cox4i1 Cox5a Cox5b Cox6b1 Cox6c Cox7a2 Cox7c Cpe Cpeb3 Cplx1
Cplx2 Cpm Cpne4 Cpsf6 Crip2 Crk Crkl Crmp1 Crocc Crtac1 Cryab Crym Cryz Csde1 Cse1l Csl Csnk1a1 Csnk1d Csnk2a1 Csnk2a2 Csnk2b Cspg5 Csrp1 Cstb Ctbp1
Ctnna1 Ctnna2 Ctnna3 Ctnnb1 Ctnnd1 Ctnnd2 Ctsd Cttn Cul2 Cul3 Cyb5a Cyb5b Cyb5r1 Cyb5r3 Cyc1 Cycs Cyfip1 Cyfip2 Cyld Cyp46a1 Cyria Cyrib Cyth1 Cyth2 Daam2
Dagla Dbi Dbn1 Dbnl Dclk1 Dclk2 Dctn1 Dctn2 Dctn4 Ddah1 Ddah2 Ddb1 Ddt Ddx1 Ddx17 Ddx39b Ddx3x Ddx5 Decr1 Dgkb Dgkg Dhx15 Dhx30 Dhx36 Dhx9
Dip2b Diras2 Dkc1 Dlat Dld Dlg1 Dlg2 Dlg3 Dlg4 Dlgap1 Dlgap2 Dlgap3 Dlgap4 Dlst Dmd Dmtn Dmxl2 Dnaja1 Dnaja2 Dnaja3 Dnajb1 Dnajb2 Dnajb4 Dnajb6 Dnajc11
Dnajc5 Dnajc6 Dnm1 Dnm1l Dnm3 Dnpep Dock10 Dock3 Dock7 Dock9 Dpp10 Dpp6 Dpysl2 Dpysl3 Dpysl4 Dpysl5 Dst Dstn Dtd1 Dusp3 Dync1h1 Dync1i1 Dync1i2 Dync1li1 Dync1li2
Dynll2 Dynlrb1 Echs1 Eci1 Eef1a1 Eef1a2 Eef1b2 Eef1d Eef1g Eef2 Efhd2 Efnb3 Efr3a Eftud2 Ehbp1 Ehd3 Eif2s1 Eif2s2 Eif3a Eif3e Eif3m Eif4a1 Eif4a2 Eif4a3l1 Eif4b
Eif4g2 Eif4g3 Eif4h Eif5 Eif5a Elavl1 Elavl2 Elavl3 Elavl4 Elfn2 Elmo1 Elmo2 Elob Eloc Emc1 Emc8 Emd Endod1 Eno1b Eno2 Enpp6 Epb41 Epb41l1 Epb41l2 Epb41l3
Epdr1 Epha4 Epm2aip1 Epn1 Epn2 Eps15 Eps15l1 Erc2 Erh Erlin2 Ermn Erp29 Esyt1 Esyt2 Etfa Etfb Exoc2 Exoc4 Exoc5 Exoc6b Exoc7 Exoc8 Exog F3 Faah
Fabp5 Fabp7 Fah Fam120a Fam120c Fam131b Fam163b Fam81a Farp1 Farsa Farsb Fasn Fau Fbl Fbll1 Fbxl2 Fbxo2 Fbxo41 Fcho2 Fech Fga Fgb Fgf12 Fgg Fh1
Fis1 Fkbp1a Fkbp2 Fkbp3 Fkbp8 Flii Flot1 Flot2 Fmn2 Fmnl2 Fmr1 Fn3krp Fry Fscn1 Fth1 Fto Fus Fxr1 Fxr2 Fxyd6 Fyn G3bp1 G3bp2 Gabarapl2 Gabbr1
Gabbr2 Gabra1 Gabrb1 Gabrb2 Gabrb3 Gabrg2 Gad1 Gad2 Ganab Gap43 Gapdhrt2 Gart Gas7 Gclc Gcn1 Gda Gdap1 Gdap1l1 Gdi1 Gdi2 Get3 Gfap Ggt7 Ghitm Gipc1
Git1 Gja1 Glipr2 Glo1 Glod4 Glrx3 Gls Glud1 Glul Glyr1 Gmfb Gmps Gna11 Gna13 Gnai1 Gnai2 Gnai3 Gnal Gnao1 Gnaq Gnas Gnaz Gnb1 Gnb2 Gnb5
Gng10 Gng12 Gng2 Gng3 Gng4 Gng7 Gnl1 Golga7 Got1 Got2 Gpc1 Gpc4 Gpc6 Gpd1 Gpd1l Gpd2 Gphn Gpm6a Gpr158 Gprin1 Gps1 Grb2 Grhpr Gria1 Gria2
Gria3 Gria4 Grik2 Grin1 Grin2a Grin2b Gripap1 Grk2 Grm3 Grm5 Grm7 Gsk3a Gsk3b Gstm2 Gstp1 Gucy1b1 Gucy2c Guk1 Gykl1 H2ac20 H2az2 Hacd3 Hadh Hadha Hadhb
Hagh Hapln1 Hapln2 Hapln4 Hdac11 Hdgfl3 Hdhd2 Hdlbp Hecw1 Hepacam Hibadh Hibch Hint1 Hint2 Hip1r Hivep3 Hk1 Hmga1 Hmgb1 Hmgcl Hnrnpa0 Hnrnpa1 Hnrnpa2b1 Hnrnpa3 Hnrnpab
Hnrnpc Hnrnpd Hnrnpdl Hnrnpf Hnrnph1 Hnrnph2 Hnrnpk Hnrnpl Hnrnpm Hnrnpu Hnrnpul2 Homer1 Homer2 Hp1bp3 Hpca Hpcal1 Hpcal4 Hras Hsbp1 Hsd17b10 Hsd17b11 Hsd17b12 Hsd17b4 Hsp90aa1 Hsp90ab1
Hsp90b1 Hspa12a Hspa1a Hspa2 Hspa4 Hspa4l Hspa5 Hspa8 Hspa9 Hspb1 Hspd1 Hspe1-rs1 Hspg2 Hsph1 Htra1 Htra2 Htt Huwe1 Hyou1 Icam5 Ide Idh1 Idh2 Idh3a Idh3g
Ighm Igsf21 Igsf8 Igsf9b Ildr2 Ilf2 Ilf3 Immt Impa1 Ina Inf2 Inpp1 Inpp4a Ipo5 Ipo7 Ipo9 Iqsec1 Iqsec2 Iqsec3 Isyna1 Itm2b Itm2c Itpka Itpr1 Itsn1
Itsn2 Ivd Jam3 Jcad Jup Kalrn Kbtbd11 Kcna1 Kcna2 Kcnab2 Kcnc3 Kcnd2 Kcnj10 Kcnma1 Kctd12 Kctd16 Kdg4 Khdrbs1 Khdrbs3 Khsrp Kif1a Kif21a Kif2a Kif3a Kif5b
Kif5c Klc1 Kpna3 Kpna4 Kpnb1 Kras Krt8 Ktn1 L1cam Lama1 Lama2 Lama4 Lama5 Lamb2 Lamc1 Lamtor1 Lamtor3 Lamtor5 Lancl2 Lap3 Larp1 Lasp1 Ldha Ldhb Letm1
Lgalsl2 Lgi1 Lgi3 Limch1 Lin7c Llgl1 Lmna Lmnb1 Lmnb2 Lmtk3 Lonp1 Lrpprc Lrrc4b Lrrc57 Lrrc59 Lrrc7 Lrrfip2 Lrrtm1 Lrrtm2 Lsamp Lsm3 Luc7l Luc7l2 Luc7l3 Ly6h
Lynx1 Lzts3 Macf1 Macroh2a1 Macroh2a2 Madd Mag Magi2 Mal2 Maoa Maob Map1a Map1b Map1lc3a Map1s Map2 Map2k1 Map2k4 Map4 Map6 Map6d1 Map7 Map7d1 Map7d2 Mapk1
Mapk10 Mapk3 Mapk8ip3 Mapre1 Mapre2 Mapre3 Mapt Marcks Marcksl1 Mark1 Mark2 Mark3 Mat2a Matr3 Mbp Mcat Mccc1 Mcu Mdga1 Mdga2 Mdh1 Mdh2 Me1 Mecp2 Mff
Mgll Mgst3 Mical3 Micos13 Mif Mink1 Mlf2 Mobp Mog Mogs Mpp1 Mpp2 Mpp3 Mprip Mpst Mras Mrpl12 Mrpl41 Mrps27 Msn Msra Mtch1 Mtch2 Mtcl3 Mtfr1l
Mthfd1 Mtmr2 Mtor Mtpn Mtx2 Mug5 Mvp Myef2l Myh10 Myh11 Myh14 Myh9 Myl12b Myl4 Myl6 Myl6b Myl9 Mylk Myo18a Myo1b Myo1c Myo1d Myo1e Myo5a Myo6
Naca Nae1 Nap1l1 Nap1l4 Napa Napb Napg Nat10 Naxe Nbea Ncald Ncam1 Ncam2 Ncan Ncdn Nceh1 Nck2 Nckap1 Nckipsd Ncs1 Ndel1 Ndrg1 Ndrg2 Ndrg3 Ndrg4
Ndufa10 Ndufa12 Ndufa13 Ndufa2 Ndufa5 Ndufa6 Ndufa7 Ndufa8 Ndufa9 Ndufab1 Ndufb10 Ndufb11b Ndufb3 Ndufb4 Ndufb5 Ndufb6 Ndufb7 Ndufb8 Ndufb9 Ndufc2 Ndufs1 Ndufs2 Ndufs3 Ndufs4 Ndufs5
Ndufs6 Ndufs7 Ndufs8 Ndufv1 Ndufv2 Nebl Necap1 Nedd4 Nedd4l Nefh Nefl Nefm Negr1 Nes Nf1 Nfasc Ngef Nhp2 Niban2 Nid1 Nid2 Nisch Nlgn1 Nlgn2 Nlgn3
Nme1 Nme2 Nmt1 Nol3 Nono Nop56 Nop58 Nova1 Npepps Npm1 Nptn Nptx1 Nptxr Nrcam Nrn1 Nrxn1 Nrxn2 Nrxn3 Nsf Nsfl1c Nsmf Nt5c Nt5dc3 Nt5e Ntm
Ntng2 Nubpl Nucks1 Nucleolin Nudt21 Numa1 Numb Nup107 Nxf1 Oat Ociad1 Ociad2 Ogdh Ogt Ola1 Olfm1 Olfm2 Olfm3 Omg Opa1 Osbpl1a Osbpl8 Otub1 Oxct1 Oxr1
P4hb Pa2g4 Pabpc1 Pabpn1 Pacs1 Pacsin1 Pacsin3 Padi2 Pafah1b1 Pafah1b2 Paics Pak1 Pak5 Palm Park7 Pbp2 Pcbp1 Pcbp2 Pcca Pccb Pclo Pcmt1 Pcp4 Pcsk1n Pcx
Pcyox1 Pdap1 Pdcd6ip Pde1a Pde2a Pde4d Pde8a Pdha1 Pdhb Pdhx Pdia3 Pdia4 Pdia6 Pdk2 Pdk3 Pdxk Pdxp Pex19 Pex5 Pex5l Pfdn5 Pfdn6 Pfkl Pfkm Pfkp
Pfn2 Pgam1 Pgam5 Pgd Pgk1 Pgls Pgm1 Pgm2l1 Pgp Pgrmc1 Phactr1 Phb2 Phf24 Phgdh Phldb1 Phyhip Phyhipl Pi4ka Picalm Pin1rt1 Pip4k2a Pip4k2b Pip4k2c Pip5k1c Pithd1
Pitpna Pkm Pkp4 Plcb1 Plcd1 Plcd3 Plcl1 Plcl2 Pld1 Pld3 Plec Plekha6 Plekhb1 Plp1 Plpp3 Plppr4 Pls3 Plxna4 Pmpcb Pnn Poldip3 Pomgnt2 Ppa1 Ppa2 Ppfia2
Ppfia3 Ppia Ppib Ppid Ppil1 Ppm1h Ppme1 Ppp1ca Ppp1cb Ppp1cc Ppp1r12a Ppp1r1b Ppp1r7 Ppp1r9b Ppp2ca Ppp2r1a Ppp2r2a Ppp2r5c Ppp2r5e Ppp3ca Ppp3cb Ppp3r1 Ppp5c Ppt1 Prdx1
Prdx2 Prdx3 Prdx5 Prdx6 Prickle2 Prkaa1 Prkaca Prkacb Prkar1a Prkar1b Prkar2a Prkar2b Prkcb Prkcg Prkra Prmt1 Prmt5 Prnp Prpf19 Prpf8 Prph Prps1 Prpsap2 Prr7 Prrt2
Prxl2a Prxl2b Psap Psat1 Psd Psd3 Psip1 Psma1 Psma2 Psma3 Psma4 Psma5 Psma7 Psmb1 Psmb2 Psmb3 Psmb4 Psmb5 Psmb6 Psmb7 Psmc1 Psmc2 Psmc3 Psmc4 Psmc5
Psmc6 Psmd1 Psmd11 Psmd12 Psmd14 Psmd2 Psmd3 Psmd4 Psmd5 Psmd7 Psmd8 Psme1 Pspc1 Ptbp1 Ptbp2 Ptges2 Ptges3 Ptpa Ptpmt1 Ptpn11 Ptprd Ptprs Ptprz1 Puf60 Pura
Purb Pvalb Pygb Pygm Qdpr Rab10 Rab11b Rab11fip2 Rab11fip5 Rab12 Rab14 Rab18 Rab1a Rab1b Rab21 Rab23 Rab27b Rab2a Rab35 Rab3a Rab3b Rab3c Rab5a Rab5b Rab5c
Rab6a Rab6b Rac1 Rack1 Rad23b Rala Ralgapb Raly Ran Rangap1 Rap1a Rap1b Rap1gap Rap1gap2 Rap2a Rap2b Rapgef2 Rapgef4 Rasa3 Rasal1 Rasgrf1 Rasgrf2 Rbbp4 Rbm14 Rbm3
Rbm39 Rbm8a2 Rbmx Rbmxl1 Rbx1 Rcc1 Rcn1 Rcn2 Rdx Relch Reps1 Reps2 Rgs17 Rgs7 Rhoa Rhob Rhog Rhot1 Ric8a Rida Rilp Rimbp2 Rims1 Rims2 Rmdn3
Rnh1 Rnpep Rnps1 Rock2 Rogdi Rp2 Rph3a Rpl10-ps3 Rpl10a Rpl11 Rpl12 Rpl13 Rpl13a Rpl14 Rpl17 Rpl18 Rpl21 Rpl22 Rpl23 Rpl23a Rpl24 Rpl26 Rpl27 Rpl27a Rpl28
Rpl3 Rpl30 Rpl31 Rpl32 Rpl34 Rpl35a Rpl35rt Rpl36 Rpl38 Rpl4 Rpl5 Rpl6 Rpl7 Rpl7a Rpl8 Rpl9 Rplp0 Rplp1rt Rplp2-ps1 Rpn1 Rpn2 Rps10 Rps11 Rps12 Rps13
Rps14 Rps15 Rps15a Rps16 Rps17 Rps18 Rps19 Rps2 Rps20 Rps21 Rps23 Rps24 Rps25 Rps26 Rps27 Rps28 Rps3 Rps4x Rps6 Rps7 Rps8 Rps9 Rpsa Rraga Rragc
Rrbp1 Rtca Rtcb Rtn1 Rtn3 Rtn4 Rtraf Rufy3 Ruvbl1 Ruvbl2 Ryr2 S100b Sacm1l Safb Samm50 Sap18 Sbf1 Scai Scamp1 Scamp3 Sccpdh Scn1a Scn2b Scp2 Scrn1
Sdc4 Sdcbp Sdha Sdhb Sec22b Sec23a Sec31a Sema7a Septin11 Septin2 Septin3 Septin4 Septin5 Septin6 Septin7 Septin8 Septin9 Serbp1 Serpine2 Serpinh1 Sestd1 Set Sf3a1 Sf3b1 Sf3b3
Sfpq Sfxn1 Sfxn3 Sfxn5 Sgip1 Sh3bgrl Sh3bgrl2 Sh3bgrl3 Sh3bp1 Sh3gl1 Sh3gl2 Sh3glb1 Sh3glb2 Sh3kbp1 Shank1 Shank2 Shank3 Shisa7 Shroom2 Sik3 Sipa1l1 Sirpa Sirt2 Skp1 Slc12a2
Slc12a5 Slc16a1 Slc17a6 Slc1a2 Slc1a3 Slc25a11 Slc25a12 Slc25a13 Slc25a18 Slc25a22 Slc25a25 Slc25a3 Slc25a4 Slc25a42 Slc25a5 Slc2a1 Slc2a3 Slc30a3 Slc32a1 Slc3a2 Slc44a1 Slc4a1 Slc4a10 Slc4a3 Slc4a4
Slc4a8 Slc6a1 Slc6a11 Slc6a17 Slc8a1 Slc8a2 Slc9a1 Sltm Smap1 Smap2 Smpd3 Snap25 Snap47 Snap91 Snca Sncb Sncg Snd1 Snph Snrnp200 Snrnp70 Snrpa1 Snrpb Snrpb2 Snrpd1
Snrpd2 Snrpd3 Snrpe Snrpf Snta1 Snu13 Snw1 Snx1 Snx12 Snx27 Sod1 Sod2 Son Sorbs1 Sorbs2 Spag7 Specc1 Specc1l Spire1 Spock2 Spr Spta1 Sptan1 Sptb Sptbn1
Sqor Sqstm1 Src Srcin1 Srgap2 Srgap3 Srp14 Srp68 Srr Srrm1 Srrm2 Srsf1 Srsf10 Srsf2 Srsf3 Srsf4 Srsf5 Srsf7 Ssb Ssbp1 Ssr1 Ssr4 Ssrp1 St13 Stam
Stip1 Stk39 Stmn1 Stom Stoml2 Strap Stum Stx12 Stx1a Stx1b Stx7 Stxbp1 Stxbp5 Stxbp5l Sucla2 Suclg1 Suclg2 Sugt1 Sumo1 Sv2a Sv2b Svip Syn1 Syn2 Syncrip
Syne1 Syngap1 Syngr1 Syngr3 Synj1 Synpo Syp Syt1 Syt2 Syt3 Syt7 Tagln3 Taldo1 Tamm41 Tanc2 Taok1 Taok2 Tardbp Tbc1d10a Tbc1d10b Tbc1d24 Tceal3 Tceal5 Tcp1 Tcp11l1
Tecr Tekt3 Tenm1 Tgm2 Thoc6 Thop1 Thrap3 Thy1 Tial1 Timm10b Timm13 Timm22 Timm44 Timm50 Timm8b Timm9 Tinagl1 Tjp1 Tjp2 Tkt Tln1 Tln2 Tmed10 Tmem121b Tmem163
Tmem43 Tmem65 Tmod1 Tmod2 Tmpo Tmx2 Tmx3 Tnik Tnpo2 Tnr Tollip Tom1 Tom1l2 Tomm22 Tomm34 Tomm40 Top1 Top2b Tpd52 Tpd52l2 Tpi1 Tpm1 Tpm3 Tpm4 Tpp2
Tppp Tppp3 Tpt1 Tra2a Tra2b Traf3 Trim2 Trim28 Trim3 Trim32 Trim46 Trim9 Trio Trpv2 Tsg101 Tst Ttc7b Ttn Ttyh1 Tuba4a Tuba8 Tubb2a Tubb3 Tubb4a Tubb6
Tubg1 Tufm Twf1 Twf2 Txn2 Txnl1 Txnrd1 U2af1l4 U2af2 Uba1 Uba5 Uba52 Ubap2l Ube2k Ube2l3 Ube2n Ube2o Ube3c Ubqln2 Ubqln4 Ubr4 Ubxn1 Uchl1 Uchl3 Ufm1
Ugp2 Unc13a Upf1 Uqcr10 Uqcrb Uqcrc1 Uqcrc2 Uqcrfs1 Uqcrh Usp14 Usp5 Usp7 Usp9x Vamp2 Vamp3 Vapa Vapb Vat1 Vat1l Vbp1 Vcan Vcl Vcp Vdac1 Vdac2
Vdac3 Vim Vps16 Vps26b Vps35 Vps45 Vps4b Vps52 Vsnl1 Vta1 Vti1b Vwa8 Wasf1 Wasf3 Wdr1 Wdr37 Wdr47 Wdr48 Wdr7 Wfs1 Xpo1 Xpo7 Ywhab Ywhae Ywhag
Ywhah Ywhaq Ywhaz Zfr

Study: PMID:31138642
